Gene set: CPC019 PC3 6H-BRD-K60297835-10.0
Species: Homo sapiens
Database: Enrichr library LINCS L1000 Chem Pert
Set type: genes differentially expressed after treatment with a drug or compound
Resource: https://clue.io/

Up-regulated or higher (26):
ADAMTS8, ADD3, ALDH6A1, AOAH, ARFRP1, ATF1, CEBPD, CRIM1, CRY2, DCUN1D4, DDX31, DLGAP4, DNAH3, DNAI2, ELOC, FBXL12, FUBP1, HNRNPH3, IL27RA, LRPAP1, MTERF3, NOTCH1, PTK2B, RETREG2, TAF1D,
VPS26C

Down-regulated or lower (6):
- PCBD1 (pterin-4 alpha-carbinolamine dehydratase 1)
- TFDP1 (transcription factor Dp-1)
- HTR5A (5-hydroxytryptamine receptor 5A)
- ITGA10 (integrin subunit alpha 10)
- MAPKAPK2 (MAPK activated protein kinase 2)
- CALCOCO1 (calcium binding and coiled-coil domain 1)
